Gene set: LJP005 BT20 3H-radicicol-3.33
Species: Homo sapiens
Database: Enrichr library LINCS L1000 Chem Pert
Set type: genes differentially expressed after treatment with a drug or compound
Resource: https://clue.io/

Up-regulated or higher (54):
- HERPUD1 (homocysteine inducible ER protein with ubiquitin like domain 1)
- DDIT4 (DNA damage inducible transcript 4)
- APPBP2 (amyloid beta precursor protein binding protein 2)
- TRA2A (transformer 2 alpha homolog)
- MCL1 (MCL1 apoptosis regulator, BCL2 family member)
- HSPA5 (heat shock protein family A (Hsp70) member 5)
- TUBB2A (tubulin beta 2A class IIa)
- FKBP11 (FKBP prolyl isomerase 11)
- HSPA8 (heat shock protein family A (Hsp70) member 8)
- PDIA3 (protein disulfide isomerase family A member 3)
- EGR1 (early growth response 1)
- GUSBP11 (GUSB pseudogene 11)
- HSP90B1 (heat shock protein 90 beta family member 1)
- PON3 (paraoxonase 3)
- HMOX1 (heme oxygenase 1)
- BAG3 (BAG cochaperone 3)
- IGLV2-23 (immunoglobulin lambda variable 2-23)
- SOCS2 (suppressor of cytokine signaling 2)
- IGKV1-5 (immunoglobulin kappa variable 1-5)
- CTH (cystathionine gamma-lyase)
- FOSL1 (FOS like 1, AP-1 transcription factor subunit)
- IQGAP1 (IQ motif containing GTPase activating protein 1)
- PMAIP1 (phorbol-12-myristate-13-acetate-induced protein 1)
- HSPD1 (heat shock protein family D (Hsp60) member 1)
- CBR3 (carbonyl reductase 3)
- HYOU1 (hypoxia up-regulated 1)
- DDIT3 (DNA damage inducible transcript 3)
- WNT5A (Wnt family member 5A)
- LRRC59 (leucine rich repeat containing 59)
- IER5 (immediate early response 5)
- PDIA4 (protein disulfide isomerase family A member 4)
- CYP1B1 (cytochrome P450 family 1 subfamily B member 1)
- HSPH1 (heat shock protein family H (Hsp110) member 1)
- CRELD2 (CRELD disulfide isomerase 2)
- BASP1 (brain abundant membrane attached signal protein 1)
- IGKV4-1 (immunoglobulin kappa variable 4-1)
- TMED2 (transmembrane p24 trafficking protein 2)
- XBP1 (X-box binding protein 1)
- AKR1C1 (aldo-keto reductase family 1 member C1)
- CBLB (Cbl proto-oncogene B)
- DNAJB1 (DnaJ heat shock protein family (Hsp40) member B1)
- HSPA6 (heat shock protein family A (Hsp70) member 6)
- DNAJA1 (DnaJ heat shock protein family (Hsp40) member A1)
- MANF (mesencephalic astrocyte derived neurotrophic factor)
- P4HB (prolyl 4-hydroxylase subunit beta)
- FOLR1 (folate receptor alpha)
- DNAJB9 (DnaJ heat shock protein family (Hsp40) member B9)
- SDF2L1 (stromal cell derived factor 2 like 1)
- IGLL3P (immunoglobulin lambda like polypeptide 3, pseudogene)
- PPP1R15A (protein phosphatase 1 regulatory subunit 15A)
- CXCL8 (C-X-C motif chemokine ligand 8)
- HMGCS1 (3-hydroxy-3-methylglutaryl-CoA synthase 1)
- DUSP2 (dual specificity phosphatase 2)
- JMJD6 (jumonji domain containing 6, arginine demethylase and lysine hydroxylase)

Down-regulated or lower (6):
- LOC728855
- CD24 (CD24 molecule)
- JAG1 (jagged canonical Notch ligand 1)
- PLBD1 (phospholipase B domain containing 1)
- PEG10 (paternally expressed 10)
- EMP1 (epithelial membrane protein 1)
